RETREG3
Homo sapiens, CM4AI KOLF21J CRISPRi Gene Perturbation Atlas, Harmonizome

Up-regulated genes (257):
AADACL3, ABHD16A, ABHD17A, ACADL, ACSS3, ACTA1, ADAMDEC1, ADAT3, ADH4, ADORA3, AGAP2, AKR7A3, AMPD1, ANKK1, AOAH, APOBEC3A, ARL6, ARMH2, ASB11, ASB4, ASCL1, ATP8B1, BANK1, BHLHA9, C1orf162,
C7orf25, CALML5, CALR3, CASQ1, CATSPER3, CCN6, CCRL2, CD1D, CDRT4, CENPVL3, CFAP47, CFAP53, CHL1, CLDN22, CLEC4D, CNTN6, COL15A1, COX7B2, CPB1, CRYGN, CSTF2, CTDP1, CTSD, CXCR6, CXorf58,
DGKA, DNAI2, DNAJC30, DPEP2, DPYSL3, DSPP, DUSP26, DYTN, EDDM3B, EIF2S3B, ELOA2, EMC1, EPO, ERRFI1, ESAM, ETFRF1, EXOC3L1, EYA1, FBN1, FCER1A, FGF3, FOXD4L5, FRMPD2, FUT5, GAL3ST2,
GALNT5, GALP, GNG13, GNLY, GPRASP3, GREM2, GRIN2B, GSTT4, GYPB, H2BC21, H3C11, HAMP, HBA1, HBM, HBZ, HK3, HMGB4, HNF1A, HNRNPDL, HPRT1, HSF4, IFNAR1, IFNE, IGFL3, INTS6L,
ITGA5, ITGAL, KCNJ4, KCNK4, KIAA2012, KIF14, KIF2B, KIF4B, KLK11, LBHD2, LHX2, LITAFD, LRRC1, LRRC24, MAJIN, MAP3K7CL, MAPT, MAST2, MEGF8, MINPP1, MLC1, MS4A15, MS4A18, MSANTD1, MUC17,
MYL7, MYOZ2, NBPF10, NLRP9, NOG, NOTCH2NLR, NPPA, NR0B1, NSL1, NTRK2, NYX, OPALIN, OR13G1, OR14J1, OR52I2, OR9H1, OTOS, PAIP2, PANX3, PAXBP1, PCDHGA4, PCDHGA9, PCDHGB5, PDCD1, PDE6C,
PERM1, PFDN1, PGBDF, PHACTR4, PLA2G4D, PLEKHO1, PLVAP, PNMA6F, PNOC, POU3F3, PPP1R14C, PPP3R1, PRB1, PRF1, PRR29, PRSS12, PSD4, PSG8, PTGER4, PTTG2, QRFP, RAB40AL, RAB44, RAB6D, RAD21,
RAD9B, RASAL3, RAVER2, REELD1, RFPL1, RGPD2, RHCG, RHEBL1, RNF181, RORC, RSAD2, RSPH6A, RUMY3, RXFP4, SCGB3A1, SERPINB4, SFXN1, SH3TC1, SHISA7, SIGLEC1, SIGLEC15, SIRPB2, SLC25A52, SLC35D2, SLC3A2,
SLC6A1, SLC9A3, SLCO1A2, SLFN14, SLITRK1, SLURP2, SMIM22, SMIM43, SMPD1, SNPH, SRP14, STAC, STAP1, STAT1, STK31, TBC1D22B, TBC1D3B, TBPL2, TCAF2, TCIM, TEKT1, TF, TFEC, TGM1, TLE6,
TLR7, TMC2, TMEM150B, TMEM215, TMEM236, TMEM40, TMIGD1, TNFRSF9, TNN, TOMM20L, TREML1, TRIM32, TRIM50, TSPAN12, TSPYL6, TTLL2, TUBB1, U2SURP, UBE2A, UROC1, USH1G, VAV1, VWA7, VXN, XIRP2,
ZC3H12D, ZDHHC20, ZEB2, ZFAND4, ZFX, ZG16B, ZMYND10
